Organism: Homo sapiens
Source: Harmonizome dataset Tahoe Therapeutics Tahoe 100M Perturbation Atlas
Set type: drug perturbation
Association: gene-drug perturbation associations by differential expression of gene following drug perturbation
Measurement: gene expression by RNA-seq

Increased expression (100):
- FNDC3B (fibronectin type III domain containing 3B)
- HIF1A (hypoxia inducible factor 1 subunit alpha)
- EXT1 (exostosin glycosyltransferase 1)
- ITGA2 (integrin subunit alpha 2)
- UBR5 (ubiquitin protein ligase E3 component n-recognin 5)
- NPM1 (nucleophosmin 1)
- COPA (coat protein complex I subunit alpha)
- HIVEP2 (HIVEP zinc finger 2)
- RNF145 (ring finger protein 145)
- CRIM1 (cysteine rich transmembrane BMP regulator 1)
- EPS8 (EGFR pathway substrate 8, signaling adaptor)
- HELZ (helicase with zinc finger)
- ETNK1 (ethanolamine kinase 1)
- GBE1 (1,4-alpha-glucan branching enzyme 1)
- SIPA1L1 (signal induced proliferation associated 1 like 1)
- CXCL8 (C-X-C motif chemokine ligand 8)
- CENPF (centromere protein F)
- NR3C1 (nuclear receptor subfamily 3 group C member 1)
- SUCO (SUN domain containing ossification factor)
- DHX15 (DEAH-box helicase 15)
- SMAD3 (SMAD family member 3)
- TFG (trafficking from ER to golgi regulator)
- MYH9 (myosin heavy chain 9)
- VCL (vinculin)
- ASPH (aspartate beta-hydroxylase)
- AHR (aryl hydrocarbon receptor)
- GLIS3 (GLIS family zinc finger 3)
- RICTOR (RPTOR independent companion of MTOR complex 2)
- MKI67 (marker of proliferation Ki-67)
- HUWE1 (HECT, UBA and WWE domain containing E3 ubiquitin protein ligase 1)
- PTK2 (protein tyrosine kinase 2)
- DOCK5 (dedicator of cytokinesis 5)
- OGA (O-GlcNAcase)
- SHB (SH2 domain containing adaptor protein B)
- NRIP1 (nuclear receptor interacting protein 1)
- PPFIBP1 (PPFIB scaffold protein 1)
- PUM2 (pumilio RNA binding family member 2)
- NEK7 (NIMA related kinase 7)
- VMP1 (vacuole membrane protein 1)
- DSCAM (DS cell adhesion molecule)
- CDC73 (cell division cycle 73)
- RANBP2 (RAN binding protein 2)
- HS2ST1 (heparan sulfate 2-O-sulfotransferase 1)
- CAB39 (calcium binding protein 39)
- TENT2 (terminal nucleotidyltransferase 2)
- PICALM (phosphatidylinositol binding clathrin assembly protein)
- DST (dystonin)
- ZSWIM6 (zinc finger SWIM-type containing 6)
- APLP2 (amyloid beta precursor like protein 2)
- PSME4 (proteasome activator subunit 4)
- CNOT1 (CCR4-NOT transcription complex subunit 1)
- MKLN1 (muskelin 1)
- PRELID2 (PRELI domain containing 2)
- ACTR3 (actin related protein 3)
- BTAF1 (B-TFIID TATA-box binding protein associated factor 1)
- SEPTIN9 (septin 9)
- AFDN (afadin, adherens junction formation factor)
- ATP2B1 (ATPase plasma membrane Ca2+ transporting 1)
- RUNX2 (RUNX family transcription factor 2)
- TOP1 (DNA topoisomerase I)
- RAB31 (RAB31, member RAS oncogene family)
- WAC (WW domain containing adaptor with coiled-coil)
- PTBP3 (polypyrimidine tract binding protein 3)
- SOD2 (superoxide dismutase 2)
- CUL3 (cullin 3)
- ZC3H11A (zinc finger CCCH-type containing 11A)
- RCOR1 (REST corepressor 1)
- ZFAND6 (zinc finger AN1-type containing 6)
- TAS2R14 (taste 2 receptor member 14)
- HMGB3 (high mobility group box 3)
- HYCC1 (hyccin PI4KA lipid kinase complex subunit 1)
- TMF1 (TATA element modulatory factor 1)
- MCTP2 (multiple C2 and transmembrane domain containing 2)
- ARIH1 (ariadne RBR E3 ubiquitin protein ligase 1)
- MAP4K4 (mitogen-activated protein kinase kinase kinase kinase 4)
- ARHGEF12 (Rho guanine nucleotide exchange factor 12)
- RBM39 (RNA binding motif protein 39)
- SMOX (spermine oxidase)
- SPTBN1 (spectrin beta, non-erythrocytic 1)
- BIRC6 (baculoviral IAP repeat containing 6)
- NAMPT (nicotinamide phosphoribosyltransferase)
- ZC3H12C (zinc finger CCCH-type containing 12C)
- UBA6 (ubiquitin like modifier activating enzyme 6)
- RERE (arginine-glutamic acid dipeptide repeats)
- ELL2 (elongation factor for RNA polymerase II 2)
- ITGB1 (integrin subunit beta 1)
- KDM6A (lysine demethylase 6A)
- SFPQ (splicing factor proline and glutamine rich)
- MAPK8 (mitogen-activated protein kinase 8)
- KMT2C (lysine methyltransferase 2C)
- SPRED1 (sprouty related EVH1 domain containing 1)
- STRN3 (striatin 3)
- CDH11 (cadherin 11)
- SNX13 (sorting nexin 13)
- WWTR1 (WW domain containing transcription regulator 1)
- PAPOLA (poly(A) polymerase alpha)
- NPTN (neuroplastin)
- FRYL (FRY like transcription coactivator)
- DCBLD2 (discoidin, CUB and LCCL domain containing 2)
- CD44 (CD44 molecule (IN blood group))

Decreased expression (100):
- CYP1B1 (cytochrome P450 family 1 subfamily B member 1)
- FN1 (fibronectin 1)
- NRG1 (neuregulin 1)
- GAPDH (glyceraldehyde-3-phosphate dehydrogenase)
- FTL (ferritin light chain)
- TMSB10 (thymosin beta 10)
- HLA-B (major histocompatibility complex, class I, B)
- SQSTM1 (sequestosome 1)
- HSP90B1 (heat shock protein 90 beta family member 1)
- NDRG1 (N-myc downstream regulated 1)
- PTMA (prothymosin alpha)
- MT2A (metallothionein 2A)
- TPT1 (tumor protein, translationally-controlled 1)
- S100A6 (S100 calcium binding protein A6)
- IFI27 (interferon alpha inducible protein 27)
- SOX4 (SRY-box transcription factor 4)
- VIM (vimentin)
- TMSB4X (thymosin beta 4 X-linked)
- STC2 (stanniocalcin 2)
- SCD (stearoyl-CoA desaturase)
- LOC102724023 (glutamine amidotransferase class 1 domain containing 3B)
- HMGA2 (high mobility group AT-hook 2)
- ACTG1 (actin gamma 1)
- ZFP36L1 (ZFP36 like 1 zinc finger CCCH-type)
- RPL35A (ribosomal protein L35a)
- HSP90AA1 (heat shock protein 90 alpha family class A member 1)
- S100A10 (S100 calcium binding protein A10)
- B2M (beta-2-microglobulin)
- RPL31 (ribosomal protein L31)
- IER3 (immediate early response 3)
- HLA-A (major histocompatibility complex, class I, A)
- LMNA (lamin A/C)
- RPS29 (ribosomal protein S29)
- SYT1 (synaptotagmin 1)
- ITGA1 (integrin subunit alpha 1)
- MRPS6 (mitochondrial ribosomal protein S6)
- PLIN2 (perilipin 2)
- RPLP1 (ribosomal protein lateral stalk subunit P1)
- ENO1 (enolase 1)
- P4HA1 (prolyl 4-hydroxylase subunit alpha 1)
- RPS8 (ribosomal protein S8)
- GNAS (GNAS complex locus)
- S100A9 (S100 calcium binding protein A9)
- RPL37A (ribosomal protein L37a)
- LIMCH1 (LIM and calponin homology domains 1)
- RPL38 (ribosomal protein L38)
- IFI6 (interferon alpha inducible protein 6)
- HMGA1 (high mobility group AT-hook 1)
- IRF2BP2 (interferon regulatory factor 2 binding protein 2)
- PTGS2 (prostaglandin-endoperoxide synthase 2)
- ZC3HAV1 (zinc finger CCCH-type containing, antiviral 1)
- KLHL5 (kelch like family member 5)
- RPS24 (ribosomal protein S24)
- RPL9 (ribosomal protein L9)
- AKAP12 (A-kinase anchoring protein 12)
- RPL26 (ribosomal protein L26)
- SERPINE2 (serpin family E member 2)
- RPS19 (ribosomal protein S19)
- DUSP6 (dual specificity phosphatase 6)
- PKM (pyruvate kinase M1/2)
- SFTPA2 (surfactant protein A2)
- RPL34 (ribosomal protein L34)
- TFPI2 (tissue factor pathway inhibitor 2)
- RPS27 (ribosomal protein S27)
- EIF1 (eukaryotic translation initiation factor 1)
- RPLP0 (ribosomal protein lateral stalk subunit P0)
- ETV1 (ETS variant transcription factor 1)
- NUCKS1 (nuclear casein kinase and cyclin dependent kinase substrate 1)
- TM4SF1 (transmembrane 4 L six family member 1)
- WSB1 (WD repeat and SOCS box containing 1)
- EGR1 (early growth response 1)
- SLC5A3 (solute carrier family 5 member 3)
- LOC112694756 (uncharaterized LOC112694756)
- RPS6 (ribosomal protein S6)
- PLCB1 (phospholipase C beta 1)
- UBC (ubiquitin C)
- CD63 (CD63 molecule)
- RPS21 (ribosomal protein S21)
- HSPA5 (heat shock protein family A (Hsp70) member 5)
- CALR (calreticulin)
- RPS27A (ribosomal protein S27a)
- RPL36 (ribosomal protein L36)
- JUN (Jun proto-oncogene, AP-1 transcription factor subunit)
- CHCHD2 (coiled-coil-helix-coiled-coil-helix domain containing 2)
- KPNB1 (karyopherin subunit beta 1)
- RACK1 (receptor for activated C kinase 1)
- RNF213 (ring finger protein 213)
- SLC38A1 (solute carrier family 38 member 1)
- RPL30 (ribosomal protein L30)
- MX2 (MX dynamin like GTPase 2)
- RPS16 (ribosomal protein S16)
- KCNQ5 (potassium voltage-gated channel subfamily Q member 5)
- RPL23 (ribosomal protein L23)
- SKAP2 (src kinase associated phosphoprotein 2)
- BZW1 (basic leucine zipper and W2 domains 1)
- SLC25A37 (solute carrier family 25 member 37)
- IFITM1 (interferon induced transmembrane protein 1)
- RPS11 (ribosomal protein S11)
- RPLP2 (ribosomal protein lateral stalk subunit P2)
- TENM4 (teneurin transmembrane protein 4)

Gene set: Vismodegib_SW 900
Vismodegib perturbation in SW 900 cell line (Tahoe Therapeutics)
